Set: CPC014 A549 6H-r2146-10.0
Species: Homo sapiens
Database: Enrichr library LINCS L1000 Chem Pert
Set type: genes differentially expressed after treatment with a drug or compound
Resource: https://clue.io/

Up-regulated or higher (79):
- ADAP1 (ArfGAP with dual PH domains 1)
- AKR1C2 (aldo-keto reductase family 1 member C2)
- ANKRD12 (ankyrin repeat domain 12)
- APEH (acylaminoacyl-peptide hydrolase)
- ASRGL1 (asparaginase and isoaspartyl peptidase 1)
- B9D2 (B9 domain containing 2)
- BSPRY (B-box and SPRY domain containing)
- C2CD5 (C2 calcium dependent domain containing 5)
- C5 (complement C5)
- CCDC144A (coiled-coil domain containing 144A)
- CCL25 (C-C motif chemokine ligand 25)
- CDC14A (cell division cycle 14A)
- CENPC (centromere protein C)
- CREBL2 (cAMP responsive element binding protein like 2)
- CRTAP (cartilage associated protein)
- DICER1 (dicer 1, ribonuclease III)
- DUSP26 (dual specificity phosphatase 26)
- EDA2R (ectodysplasin A2 receptor)
- EML3 (EMAP like 3)
- EPN2 (epsin 2)
- ERC2 (ELKS/RAB6-interacting/CAST family member 2)
- FNBP1 (formin binding protein 1)
- FOXC2 (forkhead box C2)
- FSCN1 (fascin actin-bundling protein 1)
- GDI2 (GDP dissociation inhibitor 2)
- HNRNPH2 (heterogeneous nuclear ribonucleoprotein H2)
- HSP90B1 (heat shock protein 90 beta family member 1)
- HSPA1L (heat shock protein family A (Hsp70) member 1 like)
- HSPH1 (heat shock protein family H (Hsp110) member 1)
- IFNGR1 (interferon gamma receptor 1)
- IGHM (immunoglobulin heavy constant mu)
- KIRREL1 (kirre like nephrin family adhesion molecule 1)
- KLHL21 (kelch like family member 21)
- LOC145678
- MELK (maternal embryonic leucine zipper kinase)
- MNAT1 (MNAT1 component of CDK activating kinase)
- MTHFD2 (methylenetetrahydrofolate dehydrogenase (NADP+ dependent) 2, methenyltetrahydrofolate cyclohydrolase)
- MVB12B (multivesicular body subunit 12B)
- NPEPL1 (aminopeptidase like 1)
- PHGDH (phosphoglycerate dehydrogenase)
- PKLR (pyruvate kinase L/R)
- PKP3 (plakophilin 3)
- PLSCR2 (phospholipid scramblase 2)
- PLXNA1 (plexin A1)
- PODXL (podocalyxin like)
- PPP1R14B (protein phosphatase 1 regulatory inhibitor subunit 14B)
- PRKAG2 (protein kinase AMP-activated non-catalytic subunit gamma 2)
- PRX (periaxin)
- PTK2B (protein tyrosine kinase 2 beta)
- REEP4 (receptor accessory protein 4)
- RFPL2 (ret finger protein like 2)
- RFX1 (regulatory factor X1)
- RGS5 (regulator of G protein signaling 5)
- RIMS2 (regulating synaptic membrane exocytosis 2)
- RNH1 (ribonuclease/angiogenin inhibitor 1)
- RPA1 (replication protein A1)
- RPL18 (ribosomal protein L18)
- RREB1 (ras responsive element binding protein 1)
- SERPINB13 (serpin family B member 13)
- SIKE1 (suppressor of IKBKE 1)
- SIRT3 (sirtuin 3)
- SLC22A1 (solute carrier family 22 member 1)
- SLC29A1 (solute carrier family 29 member 1 (Augustine blood group))
- SLC30A10 (solute carrier family 30 member 10)
- SLC38A7 (solute carrier family 38 member 7)
- SLC3A2 (solute carrier family 3 member 2)
- SOD2 (superoxide dismutase 2)
- SPPL2B (signal peptide peptidase like 2B)
- SQLE (squalene epoxidase)
- SRC (SRC proto-oncogene, non-receptor tyrosine kinase)
- SSTR3 (somatostatin receptor 3)
- STIMATE (STIM activating enhancer)
- THAP11 (THAP domain containing 11)
- VEGFA (vascular endothelial growth factor A)
- WNT7A (Wnt family member 7A)
- WSB2 (WD repeat and SOCS box containing 2)
- XK (X-linked Kx blood group antigen, Kell and VPS13A binding protein)
- ZC3H7B (zinc finger CCCH-type containing 7B)
- ZNF586 (zinc finger protein 586)

Down-regulated or lower (41):
- ACSBG1 (acyl-CoA synthetase bubblegum family member 1)
- ADCK2 (aarF domain containing kinase 2)
- ADCY2 (adenylate cyclase 2)
- AMDHD2 (amidohydrolase domain containing 2)
- APMAP (adipocyte plasma membrane associated protein)
- ARHGAP25 (Rho GTPase activating protein 25)
- ARID5B (AT-rich interaction domain 5B)
- ASF1B (anti-silencing function 1B histone chaperone)
- ATF4 (activating transcription factor 4)
- BAHCC1 (BAH domain and coiled-coil containing 1)
- BID (BH3 interacting domain death agonist)
- BZW1 (basic leucine zipper and W2 domains 1)
- C6orf62 (chromosome 6 open reading frame 62)
- CAB39 (calcium binding protein 39)
- CAPN9 (calpain 9)
- CARMIL1 (capping protein regulator and myosin 1 linker 1)
- CCDC33 (coiled-coil domain containing 33)
- CCDC40 (coiled-coil domain 40 molecular ruler complex subunit)
- CCL5 (C-C motif chemokine ligand 5)
- CDC14B (cell division cycle 14B)
- CEP85 (centrosomal protein 85)
- DAG1 (dystroglycan 1)
- DKC1 (dyskerin pseudouridine synthase 1)
- DNPH1 (2'-deoxynucleoside 5'-phosphate N-hydrolase 1)
- DPY19L2P2 (DPY19L2 pseudogene 2)
- ECPAS (Ecm29 proteasome adaptor and scaffold)
- EHMT1 (euchromatic histone lysine methyltransferase 1)
- FAM149B1 (family with sequence similarity 149 member B1)
- FDFT1 (farnesyl-diphosphate farnesyltransferase 1)
- GPRASP3 (G protein-coupled receptor associated sorting protein family member 3)
- HLA-DRA (major histocompatibility complex, class II, DR alpha)
- KIAA0319L (KIAA0319 like)
- KNOP1 (lysine rich nucleolar protein 1)
- LDAH (lipid droplet associated hydrolase)
- NALF2 (NALCN channel auxiliary factor 2)
- PPP1R17 (protein phosphatase 1 regulatory subunit 17)
- RAC2 (Rac family small GTPase 2)
- TLE6 (TLE family member 6, subcortical maternal complex member)
- TMEM230 (transmembrane protein 230)
- XBP1 (X-box binding protein 1)
- ZSCAN16 (zinc finger and SCAN domain containing 16)
